Organism: Homo sapiens
Source: Enrichr library LINCS L1000 Chem Pert
Set type: genes differentially expressed after treatment with a drug or compound
Resource: https://clue.io/

Up-regulated or higher (89):
ABCC6, ADRB2, AGT, AHSG, AKAP12, ALB, AMBP, APOA2, APOB, AZGP1, BAG2, BEX1, C2CD2L, C3AR1, CCL20, CES1, CFB, CHI3L1, CXCL2, CXCL3, CXCL8, DENND5A, DLX2, DST, DUSP1,
EGR1, ENC1, ERBB4, ESR1, FABP1, FAM107A, FKSG49, FOS, FOSB, GAB2, GLUL, GPNMB, HBEGF, HERPUD1, HP, HSD17B6, ID4, IFRD2, IL6, LCN2, MAFB, MAN2A1, MRPS30, MXRA7, NCAM1,
NR2F6, OPHN1, PCK1, PEG3, PTGER3, PTX3, RAB23, RBP1, RBP4, RETREG1, SAT1, SATB2, SCD5, SDC2, SERPINA1, SERPIND1, SERPINF1, SERPINI1, SLC1A3, SLC25A16, SLC39A8, SLC4A4, SOD2, SPARCL1, SPON1,
STC1, STEAP1, STK38L, SULT1A1, SULT1A2, TF, TFPI, TICAM1, TMSB15A, TMT1A, TNC, TPP1, TRIM36, ZNF423

Down-regulated or lower (124):
CCNB2 CHGB G6PD CYP1B1 CDH1 CDC42 PCNA LY6E TFRC PRMT1 DAG1 UCHL1 SKIC8 S100A7 PLXNC1 ZFP36L2 ACTB UBE2C FLNA DPYSL2 LPAR1 RARRES1 ATP5IF1 KRT5 ANXA3
GAS1 TPD52L1 SLPI FASN TUBA4A TAGLN2 FSCN1 BASP1 GFUS CLCA2 NRIP1 LY75 APOD MAGEA3 ACTN1 UROD CCNA2 HLA-B PEG10 LAD1 GSTP1 KRT7 NUSAP1 HPGD TOP2A
LGALS3BP POLR2I ATP1A1 H2AZ1 MMP7 TNS3 HOPX COTL1 CSE1L VDAC1 GABRP CAPNS1 AKR1C3 USP22 PBX1 DNAJC9 DCN TPM1 SLC2A1 MAGEA6 CPM UBE2S ATMIN ALOX5 OLFM4
KRT17 MYBPC1 EGFR SPINT2 VGLL1 PKM PSMB8 BCAP31 HLA-G MICALL1 S100A9 ECM1 SLC7A1 CST6 MIA CD59 FABP7 SLC16A3 IGL PSAP FN1 PPOX CYB561 IVNS1ABP ITGB5
CD47 ATP1B1 TACSTD2 LTF CKS1B RHOA CD24 PHGDH FHL2 ARMCX6 B4GALT5 SCGB1D2 INAVA HMG20B FGFR2 SLC5A6 ARPC1B JPT1 RBM47 JCHAIN KRT14 CDC20 CENPF TAX1BP3

Gene set: LJP005 BT20 24H-LDN-193189-10
